# Osimertinib (mesylate)_SW48

Organism: Homo sapiens
Source: Harmonizome dataset Tahoe Therapeutics Tahoe 100M Perturbation Atlas
Set type: drug perturbation
Association: gene-drug perturbation associations by differential expression of gene following drug perturbation
Measurement: gene expression by RNA-seq

Osimertinib (mesylate) perturbation in SW48 cell line (Tahoe Therapeutics)

Increased expression (100):
- ANXA1 (annexin A1)
- EEF2 (eukaryotic translation elongation factor 2)
- HSP90AB1 (heat shock protein 90 alpha family class B member 1)
- DSPP (dentin sialophosphoprotein)
- RPS3 (ribosomal protein S3)
- HILPDA (hypoxia inducible lipid droplet associated)
- NPM1 (nucleophosmin 1)
- RPL3 (ribosomal protein L3)
- HSPA8 (heat shock protein family A (Hsp70) member 8)
- GARS1 (glycyl-tRNA synthetase 1)
- FTH1 (ferritin heavy chain 1)
- RNF145 (ring finger protein 145)
- P4HA1 (prolyl 4-hydroxylase subunit alpha 1)
- RPS2 (ribosomal protein S2)
- BIRC3 (baculoviral IAP repeat containing 3)
- WAC (WW domain containing adaptor with coiled-coil)
- KDM6A (lysine demethylase 6A)
- WDR43 (WD repeat domain 43)
- SEMA3B (semaphorin 3B)
- AREG (amphiregulin)
- PRRC2C (proline rich coiled-coil 2C)
- CPOX (coproporphyrinogen oxidase)
- CTSB (cathepsin B)
- UBA2 (ubiquitin like modifier activating enzyme 2)
- PCBP2 (poly(rC) binding protein 2)
- ERO1A (endoplasmic reticulum oxidoreductase 1 alpha)
- BRD2 (bromodomain containing 2)
- TAF1D (TATA-box binding protein associated factor, RNA polymerase I subunit D)
- SRRM1 (serine and arginine repetitive matrix 1)
- YTHDC1 (YTH N6-methyladenosine RNA binding protein C1)
- RAB6A (RAB6A, member RAS oncogene family)
- HNRNPDL (heterogeneous nuclear ribonucleoprotein D like)
- TOP2B (DNA topoisomerase II beta)
- NUP58 (nucleoporin 58)
- DDIT4 (DNA damage inducible transcript 4)
- HNRNPA1 (heterogeneous nuclear ribonucleoprotein A1)
- RBPJ (recombination signal binding protein for immunoglobulin kappa J region)
- TXNIP (thioredoxin interacting protein)
- SLC2A1 (solute carrier family 2 member 1)
- DNAJC5 (DnaJ heat shock protein family (Hsp40) member C5)
- RPS18 (ribosomal protein S18)
- PDLIM5 (PDZ and LIM domain 5)
- GPBP1 (GC-rich promoter binding protein 1)
- SRRM2 (serine/arginine repetitive matrix 2)
- RPS3A (ribosomal protein S3A)
- EPRS1 (glutamyl-prolyl-tRNA synthetase 1)
- HDAC2 (histone deacetylase 2)
- CCNL1 (cyclin L1)
- GOLGA4 (golgin A4)
- TSC22D2 (TSC22 domain family member 2)
- PNN (pinin, desmosome associated protein)
- PSME4 (proteasome activator subunit 4)
- POLR2B (RNA polymerase II subunit B)
- RBM39 (RNA binding motif protein 39)
- FXR1 (FMR1 autosomal homolog 1)
- INSIG2 (insulin induced gene 2)
- PRPF40A (pre-mRNA processing factor 40A)
- DHX15 (DEAH-box helicase 15)
- RSL1D1 (ribosomal L1 domain containing 1)
- PDIA6 (protein disulfide isomerase family A member 6)
- EIF4B (eukaryotic translation initiation factor 4B)
- PUM1 (pumilio RNA binding family member 1)
- HNRNPR (heterogeneous nuclear ribonucleoprotein R)
- PPFIBP1 (PPFIB scaffold protein 1)
- CLDND1 (claudin domain containing 1)
- NCEH1 (neutral cholesterol ester hydrolase 1)
- SETD5 (SET domain containing 5)
- BNIP3L (BCL2 interacting protein 3 like)
- MARS1 (methionyl-tRNA synthetase 1)
- FAR1 (fatty acyl-CoA reductase 1)
- EIF3E (eukaryotic translation initiation factor 3 subunit E)
- FMNL2 (formin like 2)
- TPR (translocated promoter region, nuclear basket protein)
- CYP51A1 (cytochrome P450 family 51 subfamily A member 1)
- SFTPA2 (surfactant protein A2)
- RPS7 (ribosomal protein S7)
- RAD23B (RAD23 nucleotide excision repair protein B)
- OGT (O-linked N-acetylglucosamine (GlcNAc) transferase)
- IMPDH2 (inosine monophosphate dehydrogenase 2)
- DENR (density regulated re-initiation and release factor)
- YBX1 (Y-box binding protein 1)
- KMT2E (lysine methyltransferase 2E (inactive))
- KMT2C (lysine methyltransferase 2C)
- MYH9 (myosin heavy chain 9)
- APP (amyloid beta precursor protein)
- FAM13B (family with sequence similarity 13 member B)
- GFPT1 (glutamine--fructose-6-phosphate transaminase 1)
- PPP2R2A (protein phosphatase 2 regulatory subunit Balpha)
- ATP2B4 (ATPase plasma membrane Ca2+ transporting 4)
- NFXL1 (nuclear transcription factor, X-box binding like 1)
- SERPINB1 (serpin family B member 1)
- MATR3 (matrin 3)
- MLLT10 (MLLT10 histone lysine methyltransferase DOT1L cofactor)
- IWS1 (interacts with SUPT6H, CTD assembly factor 1)
- SET (SET nuclear proto-oncogene)
- EIF4G1 (eukaryotic translation initiation factor 4 gamma 1)
- SRSF11 (serine and arginine rich splicing factor 11)
- MPZL3 (myelin protein zero like 3)
- H1-10 (H1.10 linker histone)
- CSDE1 (cold shock domain containing E1)

Decreased expression (100):
HMGA2, GAPDH, CD55, IMMP2L, ACTG1, IER3, EGFR, RAD51B, TPT1, CD36, ATXN1, EGR1, RPS24, SMYD3, VTI1A, GPHN, FERMT1, ACTN4, PHLDA1, FHIT, RNF43, CCSER1, NAALADL2, CUX1, ITGA2,
AGAP1, FLOT1, EXOC4, NDRG1, TXNRD1, RPL34, S100A10, TEAD1, SERINC5, RPLP1, FRAS1, TOP1, ITFG1, RPS6, MTAP, SIPA1L1, SYNE2, NT5DC3, KLF5, PATJ, FOSL1, TCF12, PDE4D, GMDS, KPNB1,
ITPKC, SEPTIN9, TUBB, SGPP2, GPRC5A, CMSS1, TAS2R14, RPLP0, SKAP1, BPTF, DCBLD2, ANK3, RPL4, PKM, TENM3, BRAF, JMJD1C, TNFRSF10B, PFKP, KIAA0040, YAP1, DEK, DIAPH2, VCL, WWOX,
RPS23, EHBP1, RPS21, TMSB10, RSRC1, ARID1B, TMEM123, ZNRF3, FER, R3HDM1, LRBA, FBXL17, RAB10, HMGA1, RPL38, RPS29, EXT1, RPL5, TNS3, APBB2, MSI2, CDK13, FHL2, NAP1L1, BMAL2
